Organism: Homo sapiens
Source: Enrichr library LINCS L1000 Chem Pert
Set type: genes differentially expressed after treatment with a drug or compound
Resource: https://clue.io/

Up-regulated or higher (106):
- EPCAM (epithelial cell adhesion molecule)
- LOC100499177
- PHYH (phytanoyl-CoA 2-hydroxylase)
- PILRB (paired immunoglobin like type 2 receptor beta)
- ABCG1 (ATP binding cassette subfamily G member 1)
- FGG (fibrinogen gamma chain)
- S100P (S100 calcium binding protein P)
- DDIT3 (DNA damage inducible transcript 3)
- HTATIP2 (HIV-1 Tat interactive protein 2)
- CEACAM6 (CEA cell adhesion molecule 6)
- KLHL24 (kelch like family member 24)
- GPX3 (glutathione peroxidase 3)
- SULT1A1 (sulfotransferase family 1A member 1)
- CSGALNACT1 (chondroitin sulfate N-acetylgalactosaminyltransferase 1)
- MAOA (monoamine oxidase A)
- RSRP1 (arginine and serine rich protein 1)
- VAT1 (vesicle amine transport 1)
- DNAJC12 (DnaJ heat shock protein family (Hsp40) member C12)
- KLF9 (KLF transcription factor 9)
- SULT1A2 (sulfotransferase family 1A member 2)
- SLC38A2 (solute carrier family 38 member 2)
- CST1 (cystatin SN)
- KRT18 (keratin 18)
- HNRNPD (heterogeneous nuclear ribonucleoprotein D)
- TMC5 (transmembrane channel like 5)
- TOB1 (transducer of ERBB2, 1)
- CLGN (calmegin)
- RAP1GAP (RAP1 GTPase activating protein)
- ABCC3 (ATP binding cassette subfamily C member 3)
- GCNT3 (glucosaminyl (N-acetyl) transferase 3, mucin type)
- ZFP36L2 (ZFP36 like 2 zinc finger CCCH-type)
- CRISP3 (cysteine rich secretory protein 3)
- YPEL5 (yippee like 5)
- GOLGA8H (golgin A8 family member H)
- ERBB3 (erb-b2 receptor tyrosine kinase 3)
- HSD17B11 (hydroxysteroid 17-beta dehydrogenase 11)
- KLF6 (KLF transcription factor 6)
- APOD (apolipoprotein D)
- OPTN (optineurin)
- PRNP (prion protein (Kanno blood group))
- AKR1C2 (aldo-keto reductase family 1 member C2)
- PROM1 (prominin 1)
- FGB (fibrinogen beta chain)
- WNK1 (WNK lysine deficient protein kinase 1)
- TM4SF20 (transmembrane 4 L six family member 20)
- IGHMBP2 (immunoglobulin mu DNA binding protein 2)
- NEU1 (neuraminidase 1)
- STX1A (syntaxin 1A)
- RAB4A (RAB4A, member RAS oncogene family)
- LCN2 (lipocalin 2)
- TAF1D (TATA-box binding protein associated factor, RNA polymerase I subunit D)
- PLCB4 (phospholipase C beta 4)
- PRAF2 (PRA1 domain family member 2)
- BDH1 (3-hydroxybutyrate dehydrogenase 1)
- NDRG1 (N-myc downstream regulated 1)
- LIMCH1 (LIM and calponin homology domains 1)
- GADD45A (growth arrest and DNA damage inducible alpha)
- CSNK2A2 (casein kinase 2 alpha 2)
- RGS16 (regulator of G protein signaling 16)
- SQSTM1 (sequestosome 1)
- SCAMP1 (secretory carrier membrane protein 1)
- CCNB1IP1 (cyclin B1 interacting protein 1)
- YBX3 (Y-box binding protein 3)
- H2AC6 (H2A clustered histone 6)
- MGAT4B (alpha-1,3-mannosyl-glycoprotein 4-beta-N-acetylglucosaminyltransferase B)
- PKD1P1 (polycystin 1, transient receptor potential channel interacting pseudogene 1)
- BRD2 (bromodomain containing 2)
- MZF1 (myeloid zinc finger 1)
- SAT1 (spermidine/spermine N1-acetyltransferase 1)
- CDC45 (cell division cycle 45)
- AKR1C1 (aldo-keto reductase family 1 member C1)
- COL9A3 (collagen type IX alpha 3 chain)
- KRT7 (keratin 7)
- PARP8 (poly(ADP-ribose) polymerase family member 8)
- IGFBP1 (insulin like growth factor binding protein 1)
- IFRD1 (interferon related developmental regulator 1)
- SORBS3 (sorbin and SH3 domain containing 3)
- GABARAPL1 (GABA type A receptor associated protein like 1)
- CP (ceruloplasmin)
- EGFR (epidermal growth factor receptor)
- LOC399491
- KYNU (kynureninase)
- GREM1 (gremlin 1, DAN family BMP antagonist)
- TM4SF4 (transmembrane 4 L six family member 4)
- ATF4 (activating transcription factor 4)
- BPTF (bromodomain PHD finger transcription factor)
- PDE4DIP (phosphodiesterase 4D interacting protein)
- PIK3IP1 (phosphoinositide-3-kinase interacting protein 1)
- MTDH (metadherin)
- SNHG32 (small nucleolar RNA host gene 32)
- CAPN3 (calpain 3)
- EPAS1 (endothelial PAS domain protein 1)
- F5 (coagulation factor V)
- IGHM (immunoglobulin heavy constant mu)
- GOLGA8A (golgin A8 family member A)
- NPIPA1 (nuclear pore complex interacting protein family member A1)
- FST (follistatin)
- DHRS3 (dehydrogenase/reductase 3)
- KLRK1 (killer cell lectin like receptor K1)
- LETMD1 (LETM1 domain containing 1)
- CAMLG (calcium modulating ligand)
- FOXO4 (forkhead box O4)
- INPP1 (inositol polyphosphate-1-phosphatase)
- TFPI (tissue factor pathway inhibitor)
- HNRNPDL (heterogeneous nuclear ribonucleoprotein D like)
- IRS2 (insulin receptor substrate 2)

Down-regulated or lower (116):
SPRR1B, MELK, MCM2, TAGLN, ACTB, UBE2C, EIF5A, KRT13, COL1A2, CCNA2, KIF11, SKP2, IMPA2, SRSF7, CLU, KRT5, H2AZ2, CDCA4, TK1, DDIT4, RRAD, COL3A1, CNN3, ZWINT, HAT1,
KRT6B, MKNK1, NR2F1, PHLDA1, NAT1, MKI67, OIP5, ADAM19, IFIT1, PEA15, SFN, GINS2, PI3, IGFBP2, RFC5, SNRPG, MYBL1, CD163, CDC7, BIRC5, TSPAN6, TOP2A, GINS1, PCLAF, CDK1,
KIF4A, SPARC, HBB, KRT14, ASF1B, OLFML3, TYMS, MCM3, LUM, GJA1, CETN2, CSTA, MYCBP, MAD2L1, VRK1, IFIT5, BST2, HMGB2, CEP55, SMAD1, MCM6, BRCA1, IFI6, CAV1, CDC25A,
FEN1, CENPU, DCN, KRT6A, CLIC4, FABP5, PBK, COL1A1, CMAHP, ADIRF, COL6A3, LMNB1, ESR1, TMEM14A, RFC3, S100A7, LSM6, RBBP7, CADM1, CXCL10, KIF14, SNRNP25, ADI1, CSE1L, KANK1,
NPY1R, CRABP2, S100A8, CA2, SUB1, RRM2, TFDP1, CPA3, JCHAIN, S100A10, DTL, PSMA2, CENPF, STMN1, SPR, S100A2

Gene set: LJP005 HEPG2 24H-torin-2-3.33
